Gene list: LJP006 SKBR3 3H-geldanamycin-0.04
Species: Homo sapiens
Database: Enrichr library LINCS L1000 Chem Pert
Set type: genes differentially expressed after treatment with a drug or compound
Resource: https://clue.io/

Up-regulated or higher (46):
ISG15, CXCL14, TRA2A, HSPA1A, ARL4C, COL11A1, IER5, IFI27, PCOLCE, HSP90B1, CTSK, HSPA8, DDIT4, MYO1B, HSPA6, DNAJB1, NEDD9, BAG3, NR3C1, DNAJA1, HSP90AA1, ACKR3, HSPB1, ELK3, IFI16,
ESR1, DICER1, XAF1, HSPA2, PSMD10, IFI6, XIST, NRIP1, TDO2, IFI44L, GALNT6, CHORDC1, SMAD3, COL3A1, ROBO1, EPHA3, HSP90AB1, HSPE1, TES, IFI44, HSPH1

Down-regulated or lower (39):
- HHEX (hematopoietically expressed homeobox)
- CLC (Charcot-Leyden crystal galectin)
- CHI3L1 (chitinase 3 like 1)
- CCL19 (C-C motif chemokine ligand 19)
- RARRES1 (retinoic acid receptor responder 1)
- DNAJA3 (DnaJ heat shock protein family (Hsp40) member A3)
- CSF2RB (colony stimulating factor 2 receptor subunit beta)
- TIMM9 (translocase of inner mitochondrial membrane 9)
- CD200 (CD200 molecule)
- CXCL13 (C-X-C motif chemokine ligand 13)
- S100A9 (S100 calcium binding protein A9)
- CCL21 (C-C motif chemokine ligand 21)
- TPSAB1 (tryptase alpha/beta 1)
- FCER1A (Fc epsilon receptor Ia)
- TACSTD2 (tumor associated calcium signal transducer 2)
- DCT (dopachrome tautomerase)
- GATA2 (GATA binding protein 2)
- HBD (hemoglobin subunit delta)
- CPA3 (carboxypeptidase A3)
- CTSG (cathepsin G)
- SATB1 (SATB homeobox 1)
- PPL (periplakin)
- IER3 (immediate early response 3)
- PLPP1 (phospholipid phosphatase 1)
- TGFBR2 (transforming growth factor beta receptor 2)
- PUF60 (poly(U) binding splicing factor 60)
- TPSB2 (tryptase beta 2)
- RTN1 (reticulon 1)
- APOD (apolipoprotein D)
- IGFBP5 (insulin like growth factor binding protein 5)
- CBR3 (carbonyl reductase 3)
- DEFA4 (defensin alpha 4)
- MPO (myeloperoxidase)
- NPY1R (neuropeptide Y receptor Y1)
- SLC27A2 (solute carrier family 27 member 2)
- PEG10 (paternally expressed 10)
- LAMA3 (laminin subunit alpha 3)
- LTF (lactotransferrin)
- SERPINA1 (serpin family A member 1)
